# K562 KI8751 10UM 24H

Organism: Homo sapiens
Source: Enrichr library Sciplex Drug Perturbation Signatures 2025
Set type: genes differentially expressed after treatment with a drug or compound
Resource: https://jaspar.elixir.no/

Up-regulated or higher (498):
ABCA3 ABCB9 ABCC1 ABCC4 ABHD2 ABHD5 ABI1 ABL1 ABO ABRAXAS1 ACD ACSL4 ACSM3 ACTL6A ACVR1 ACYP2 ADAM17 ADAMTSL4 ADGRB3 ADGRV1 ADH5 AFF1 AGAP1 AGO4 AGPAT1
AKAP9 AMMECR1 ANKRD17 ANKRD27 ANO10 APBA2 APOLD1 ARB2A ARHGAP24 ARHGAP5 ARID1A ARL5A ASCC1 ASH1L ASH2L ATG13 ATM ATP11C ATP5PB ATRN ATXN2 ATXN7L1 BCAS3 BCOR BLVRB
BPTF BSDC1 BSG BTRC BUB1 CALN1 CAPN1 CBFA2T3 CBR4 CCAR1 CCNI CD58 CDC25C CDC42BPA CDK5RAP2 CDK6 CELSR2 CENPE CENPF CEP135 CEP152 CEP192 CEP57 CFDP1 CHCHD3
CHORDC1 CHST12 CKAP5 CLASP1 CLCN3 CLTCL1 CNST COG5 COP1 CORO1C CPQ CR1L CREBRF CRPPA CTDSPL2 CTSD CUL4A CUTA CYB561A3 DCAF6 DDX50 DEK DENND1B DENND4A DENND4C
DFFA DHRS3 DMXL1 DNAH14 DNAJC6 DOK7 DOT1L DRC8 EGF EIF2AK1 EIF4EBP2 ELOVL6 ELP4 EPRS1 ERC1 ERMAP ESYT2 EXOC4 EXPH5 EZH2 FADS2 FAM117A FAXDC2 FBXL17 FBXL20
FBXO42 FBXW11 FBXW7 FCHO2 FCHSD2 FHIT FLOT2 FNBP4 FOXK1 FOXM1 FOXP1 FOXRED1 GAB3 GALK2 GALNT10 GALNT5 GALNT6 GATAD2B GCNT2 GLB1 GLG1 GLMN GMEB1 GMPR GNGT1
GOLGA4 GOLM2 GOLPH3L GPATCH8 GPBP1L1 GRB10 GSE1 GTF2H3 GTF2IRD1 GYPE H6PD HBA1 HBA2 HBE1 HBG1 HBG2 HBZ HELZ HEMGN HEPH HERC1 HIP1 HIPK2 HNRNPA1 HNRNPR
IARS1 IKZF1 IMMT INSIG1 INTS7 INVS IQGAP2 JAK2 KANSL1 KANSL3 KDELR1 KDM4B KDM4C KDM6A KDM7A KEL KIF13B KIF14 KIF15 KIF2C KIFC1 KIZ KLHL22 KLHL36 KLHL8
KMT2E LARP1 LARP4B LBR LCOR LMBR1 LMO2 LRBA LRIG1 LRRC58 LTBP1 MACO1 MAN1A1 MAP3K5 MAP3K7 MAP4K3 MAPK1 MARCHF3 MARCHF7 MBOAT1 MDK MDM4 MECP2 MEF2C MEIOB
METTL5 MFGE8 MFSD2B MGST3 MICU2 MITF MOB1B MPG MPHOSPH9 MSH3 MTHFR MTPN MUSK MYO1D NAE1 NBAS NCAPD2 NDUFAF6 NFAT5 NFATC2IP NFIA NMNAT3 NPLOC4 NPRL3 NRF1
NSD2 NSMCE2 NUMB NUMBL NUP62 OAZ1 OXCT1 OXR1 P4HA1 PACS1 PARD3B PARN PARP1 PBRM1 PCM1 PCMTD1 PCNT PDE7A PDS5A PEAK1 PHF19 PHF20 PHKB PHLPP1 PHYKPL
PIAS1 PICALM PIGU PIP5K1B PITX1 PJA2 PLA2G12A PLCL1 POGZ POLK POLR3A POU2F1 PPM1F PPP1R12A PPP2R5C PPP4R1 PPP4R3A PRDX2 PRELID2 PREPL PRIM2 PRKAR2B PRKN PRKRIP1 PRPSAP1
PRR11 PSPH PTBP2 PTBP3 PTH2R PTK2 PTPRA PTPRJ QTMAN R3HCC1L R3HDM2 RAB10 RABGAP1L RACK1 RAD51B RAPGEF2 RB1 RBL1 RBM10 RBM15 RBM20 RBM33 RBM39 RCL1 RELN
RERE RFC4 RHAG RHD RHOG RIMBP2 RMDN1 RNASEH2A RNF115 RNF215 ROBO2 RORA RPL11 RPL12 RPL13A RPL3 RPL32 RPLP1 RPS2 RPS27 RPS3 RPS6 RPS8 RPS9 RPSA
RREB1 RSPH3 RSRP1 SCLT1 SCMH1 SDCCAG8 SDHC SEC31A SECISBP2L SEPTIN6 SERPINA2 SESN1 SGMS1 SIL1 SKIC3 SLAIN2 SLC25A12 SLC25A36 SLC25A37 SLC2A1 SLC30A10 SLC38A9 SLCO1A2 SLCO2B1 SMC6
SMG1 SMG7 SMIM44 SNAP29 SNX9 SOCS4 SOX6 SP3 SPATS2 SPECC1 SPG11 SPIDR SPPL2A SPTA1 SRBD1 SRP72 SRPK2 SRSF4 SSBP3 SSH2 SSX2IP ST3GAL2 ST3GAL3 ST8SIA6 STAG2
STAT5B STIL STIM1 STK38 STMN1 STMP1 STRN STRN3 STYXL1 SUCLG2 SUGP2 SYNJ2 TAF1 TANGO2 TBC1D5 TCF3 TENM1 TENT4A TET2 TFDP2 TLK1 TLK2 TLN1 TMED10 TMEM131L
TMEM135 TMEM164 TMEM232 TMEM245 TNFAIP8 TNFRSF1B TNRC6B TOMM20 TOP2B TOP6BL TP53BP2 TPM3 TRIM24 TRIP12 TRPM3 TSG101 TSPAN5 TTC3 TTF2 TUBGCP4 TUT4 TXNDC16 TXNIP UBAP1 UBE2D2
UBE2D3 UBE2E1 UBE2E3 UBE2G1 UBR1 UBR5 UBTF UGCG UHMK1 UQCRH UROD USP24 USP49 UTP20 VGF VPS13B VPS13D VPS50 VPS8 VTI1A VWDE WAPL WASF2 WDR27 WDR33
WDR37 WDR44 WWOX XPO1 YLPM1 YOD1 ZBTB20 ZC3HAV1 ZDHHC14 ZEB2 ZFPM1 ZFPM2 ZFYVE9 ZMYM4 ZMYND8 ZNF431 ZNF562 ZNF609 ZNF782 ZNF791 ZNF83 ZNF846 ZYG11B

Down-regulated or lower (500):
AAK1, AARS1, ABCC5, ABL2, ACACA, ACBD3, ACBD6, ACTG1, ACTN4, ADAMTS14, ADARB1, AFDN, AFG2A, AFG3L2, AHDC1, AIG1, AK1, AKAP10, ALDH1A2, AMOTL1, ANK3, ANKRD11, ANTXR2, AOPEP, AP3B1,
APRT, ARAP1, ARFGEF2, ARHGAP21, ARHGAP6, ARID1B, ARID4B, ARL15, ASCC3, ASPH, ATAD3A, ATG7, ATOSA, ATP1A4, ATP6V0E1, BACH2, BCL2L1, BCLAF1, BICD1, BLTP2, BMP2K, BNIP3L, BRCA1, BRD4, BTBD7,
CALR, CALU, CAPN15, CAPRIN1, CAPZA2, CAPZB, CARD11, CARM1, CASS4, CBFA2T2, CBL, CCDC137, CCDC57, CCDC88C, CCT6A, CD59, CDC45, CDKAL1, CELF1, CELF2, CEP85L, CERS2, CFAP161, CFH, CHD1,
CHD4, CHD7, CHD9, CLCN7, CLIC1, CLINT1, CLPTM1, CLTC, CMIP, CNKSR3, COA1, COPA, CPEB4, CPED1, CSDE1, CSE1L, CSNK2A2, CTNNA1, CTNNB1, CTSC, CTSH, CUL1, CUL3, CYB561, DCHS2,
DDX24, DGKD, DHDDS, DHX30, DHX36, DHX57, DIAPH1, DIAPH3, DIP2B, DLG1, DLK1, DMXL2, DNAJC1, DNAJC11, DNAJC5, DSCAM, DTNBP1, DYNC1H1, ECPAS, EEF1D, EGLN3, EHBP1, EIF2B3, EIF3I, EIF4G2,
EIF4G3, EIF5AL1, ELF2, ENO1, ENOX2, EPB41, ERP44, ESRRB, ESYT1, EXOC6, FAF1, FAM168B, FAM193A, FAM78A, FANCC, FANCM, FBXL13, FDFT1, FDPS, FGF13, FKBP5, FLNA, FLNB, FNBP1, FNDC3A,
FNDC3B, FTO, FUT8, FZR1, G3BP1, GAB2, GART, GATA3, GATAD1, GATAD2A, GBE1, GCN1, GEMIN5, GFPT1, GIGYF2, GLUL, GNPAT, GNPDA1, GRAP2, GRB2, GSK3B, H2AC6, H2AZ2, H2BC8, H3-3B,
HBS1L, HDAC8, HEATR1, HECTD4, HIPK3, HM13, HMGCS1, HNRNPA2B1, HNRNPU, HOXB3, HSDL2, HSP90AA1, HSP90AB1, HSP90B1, HSPB1, HSPD1, IL16, IMMP2L, INTS4, INTS9, IQGAP1, ITGA5, JMJD1C, KAT6A, KCNK5,
KCNQ5, KCTD20, KDM5B, KHDRBS1, KIAA0232, KIDINS220, KIF13A, KIF18A, KIF2A, KLHDC10, KMT2C, KPNB1, KTN1, LAPTM4B, LARS2, LDLR, LEPROT, LIMD1, LIN28B, LIN9, LMNA, LOC112694756, LRCH3, LRRFIP1, LSG1,
LUC7L, LUZP1, LYRM4, MACC1, MACF1, MAML2, MAP4, MAP4K4, MAP7, MAPKAP1, MARCHF6, MBNL1, MBOAT7, MCCC1, MCFD2, MDN1, MED12, MED13L, MEIS2, METTL16, MFSD11, MGAT5, MOB3B, MON2, MPC1,
MRPL3, MSN, MTF2, MTOR, MYB, MYO9A, N4BP1, NAP1L1, NAPG, NBEAL1, NCAM2, NCOA3, NFATC3, NHLRC2, NLK, NLN, NMT1, NMU, NOL10, NOL9, NOP58, NPM1, NQO2, NR2F2, NR6A1,
NRIP1, NSD1, NT5C3A, NUCB1, NUP153, NUP205, NUP214, OGDH, ORC5, OSBPL3, PACRGL, PAIP2, PARD6B, PDE4DIP, PDIA6, PDLIM5, PDPR, PELI1, PHACTR4, PHF14, PHTF2, PIBF1, PIK3CB, PIP5K1A, PITRM1,
PKM, PKN1, PLAGL1, POLR2B, PPFIA1, PPIA, PPIB, PPIP5K2, PPM1G, PPP1CA, PPP2R2A, PPP2R5A, PPP2R5E, PPP3CA, PPP6R3, PRKAR2A, PRKCA, PRKCB, PROC, PROS1, PRPF40A, PRR16, PRRC2C, PSMA5, PSMD14,
PSPC1, PTGER3, PTPN12, PTPN7, PTPRS, PTRH2, PUM3, QRICH1, R3HDM1, RAB11FIP1, RAB1A, RAB40C, RABEPK, RABGAP1, RABL6, RAPGEF1, RARS2, RBFOX2, RC3H1, RFX2, RHEB, RHOBTB3, RHOH, RIOK1, RIPK1,
RNASE3, RNF213, RNF217, RPL15, RPL23A, RPL27, RPLP2, RRBP1, RRM1, RSL1D1, RSL24D1, RTN4, RUBCN, RUNX1, RUVBL1, RYR1, SACK1A, SAMD4A, SAMD8, SAMSN1, SARS2, SCG3, SCN9A, SEC13, SEC24A,
SEL1L3, SELENOI, SEMA3A, SESN2, SETX, SF3A3, SFSWAP, SH2B3, SIK2, SIK3, SIPA1L1, SLC20A1, SLC25A25, SLC2A3, SLC38A1, SLC38A2, SLC39A11, SLC39A14, SLC6A6, SLC7A6, SMAP2, SMC1A, SMG6, SMURF2, SMYD3,
SND1, SON, SORCS1, SORT1, SPAG9, SPRED1, SPTBN1, SRRM1, SRRM2, SRSF10, SSBP2, SSR3, ST6GAL1, STAT5A, STIP1, STON2, STXBP5, SUPT6H, SYTL2, TACC1, TAF1D, TAOK3, TAPT1, TASOR2, TBC1D4,
TBL1XR1, TCAIM, TCP1, TENT2, TGFBR3, THRB, TIMP1, TMEM108, TMEM131, TMEM165, TMEM181, TMEM64, TMEM87A, TMTC4, TNFRSF8, TNKS, TNPO2, TNPO3, TOMM70, TOPBP1, TOX4, TPM4, TPR, TRA2A, TRAPPC12,
TRIM44, TSC22D2, TTC1, TTC21B, TTC28, TUBB, UBA2, UBA6, UBAP2L, UBE2G2, UBE2K, UBE2N, UBR2, UCK2, UGGT1, URB1, USP15, USP3, USP32, USP33, USP48, USP6NL, VARS1, VGLL4, VIM,
VPS72, VRK1, VWA8, WAC, WARS1, WDR43, WDR62, XIAP, XPR1, XRCC5, XRN1, YARS1, YARS2, YES1, YTHDF3, YWHAG, YWHAQ, ZBTB38, ZC3H7A, ZC3HC1, ZCCHC8, ZMIZ1, ZMPSTE24, ZNF106, ZNF124
